Gene list: CPC002 HA1E 24H-irinotecan hydrochloride trihydrate-10.0
Species: Homo sapiens
Database: Enrichr library LINCS L1000 Chem Pert
Set type: genes differentially expressed after treatment with a drug or compound
Resource: https://clue.io/

Up-regulated or higher (253):
ABCA5, ABCA6, ABCE1, ABLIM1, ACOT7, ACSBG1, ACTG1, ADA, ADAMTS8, ADAP1, ADCYAP1, ADH5, ADIPOR2, AGO2, AHR, AKR1B1, AKT3, ALDH1L1, ALDH3A1, ALG12, ALOX5AP, AMACR, AP1M2, AP2S1, APEH,
APOE, APOOL, ARFGAP2, ARG2, ARHGAP25, ARHGAP28, ARHGDIA, ARHGEF3, ARHGEF6, ARID4B, ARIH1, ARL4A, ARL8B, ARMC1, ARMC6, ARPC2, ASAP3, ASB4, ASB6, ASCL2, ASCL3, ASMTL, ATF1, ATG9A, ATP2B1,
ATP2B2, ATXN2L, AURKA, AZGP1P1, B3GALT1, BAHCC1, BDH2, BGN, BHLHE40, BID, BMP7, BTBD2, C6orf62, CA3, CA4, CALU, CAMK2G, CAPZA2, CARD8, CASC3, CASKIN2, CASP1, CAV1, CAV2, CCDC106,
CCDC177, CCHCR1, CCL18, CCL25, CCNF, CCR9, CD47, CD63, CD86, CDH16, CDK13, CENPM, CEP83, CFH, CFLAR, CHMP4A, CHMP6, CLCN4, CLCN6, CLDND1, CLEC10A, CNOT1, CNOT4, CNPPD1, COL2A1,
COPS7A, CREB3L1, CRIM1, CRX, CTF1, CTSE, CYLD, CYP1A2, DAG1, DCTD, DDB1, DDB2, DDIT4, DDX31, DGCR6L, DIPK2B, DKC1, DLEC1, DLX5, DNAI2, DNASE1L2, DPM2, DPY19L4, DXO, DYRK2,
EFNB2, EIF3B, EIF3K, EIF6, ELAVL2, ELOVL6, ENC1, ENTPD4, EPRS1, ERAP1, ESR1, FAM149B1, FAM163A, FAM90A1, FBLN1, FBXO24, FGFR2, FHL1, FOXC2, FOXL1, GAA, GAPDH, GATA3, GDF10, GLP1R,
GMDS, GNL3L, GPR22, GSAP, GYS1, HDAC6, HEBP1, HEMK1, HNF4G, HNRNPAB, HNRNPH3, HRC, HTR3A, HYMAI, IGF1R, IL16, IL21R, IL9R, IMP4, INHBE, INPP5D, ITSN1, KBTBD2, KDM6A, KIF18B,
KIRREL1, LAMA3, LIG3, LMAN2L, LMBR1L, LOC440434, LOC440792, LOXL1, MAPRE3, MBNL2, MOG, MPC2, MTERF3, MYBL2, MYO1F, NOP14-AS1, NOX4, NPRL3, NR1H2, NRF1, NSUN5, NSUN5P1, NTRK2, NUP214, OAT,
OCEL1, OLFML2B, OR2B2, P2RY13, P4HTM, PCCB, PICALM, PIP, PIP4K2A, POLB, POLR2K, PRL, PRX, PSMD4, PTK2B, QTGAL, RAB11B, RAC2, RASGRF1, RBMS1, RBMX, RPS6KA1, RUSF1, SH3BP5, SIRT3,
SLC25A46, SLC27A3, SMIM7, SND1-IT1, STAT3, STK39, STOML2, STXBP1, SYK, TATDN2, TBC1D1, TFEB, TGFBR1, THPO, TMEM59L, TMEM63A, TRIM13, UBE2C, UBQLN2, UGDH, USP14, WASHC3, XYLB, ZNF451, ZNF813,
ZNF814, ZNF816, ZWINT

Down-regulated or lower (114):
- ABHD6 (abhydrolase domain containing 6, acylglycerol lipase)
- ABR (ABR activator of RhoGEF and GTPase)
- ACO2 (aconitase 2)
- ACSL5 (acyl-CoA synthetase long chain family member 5)
- ADAMTS2 (ADAM metallopeptidase with thrombospondin type 1 motif 2)
- ADCY2 (adenylate cyclase 2)
- AGRN (agrin)
- AGXT (alanine--glyoxylate aminotransferase)
- ALDH18A1 (aldehyde dehydrogenase 18 family member A1)
- AMOT (angiomotin)
- AP3D1 (adaptor related protein complex 3 subunit delta 1)
- APEX1 (apurinic/apyrimidinic endodeoxyribonuclease 1)
- ARHGEF40 (Rho guanine nucleotide exchange factor 40)
- ARMC9 (armadillo repeat containing 9)
- ASAH1 (N-acylsphingosine amidohydrolase 1)
- ASB1 (ankyrin repeat and SOCS box containing 1)
- ATP5PD (ATP synthase peripheral stalk subunit d)
- ATP8A1 (ATPase phospholipid transporting 8A1)
- ATP8B2 (ATPase phospholipid transporting 8B2)
- ATP9A (ATPase phospholipid transporting 9A)
- BAHD1 (bromo adjacent homology domain containing 1)
- BCL2A1 (BCL2 related protein A1)
- BEND5 (BEN domain containing 5)
- BMAL1 (basic helix-loop-helix ARNT like 1)
- BTBD7 (BTB domain containing 7)
- BTN3A1 (butyrophilin subfamily 3 member A1)
- CAPNS1 (calpain small subunit 1)
- CAPRIN1 (cell cycle associated protein 1)
- CBFA2T2 (CBFA2/RUNX1 partner transcriptional co-repressor 2)
- CD47 (CD47 molecule)
- CD7 (CD7 molecule)
- CD84 (CD84 molecule)
- CDC14A (cell division cycle 14A)
- CDH18 (cadherin 18)
- CEND1 (cell cycle exit and neuronal differentiation 1)
- CENPQ (centromere protein Q)
- CIZ1 (CDKN1A interacting zinc finger protein 1)
- CLPX (caseinolytic mitochondrial matrix peptidase chaperone subunit X)
- CLTA (clathrin light chain A)
- CRYBB1 (crystallin beta B1)
- CTDP1 (CTD phosphatase 1)
- CYP2A6 (cytochrome P450 family 2 subfamily A member 6)
- DAXX (death domain associated protein)
- DBH (dopamine beta-hydroxylase)
- DEGS1 (delta 4-desaturase, sphingolipid 1)
- DHRS7 (dehydrogenase/reductase 7)
- DKK3 (dickkopf Wnt signaling pathway inhibitor 3)
- DNAJC6 (DnaJ heat shock protein family (Hsp40) member C6)
- EDN2 (endothelin 2)
- EGOT (eosinophil granule ontogeny transcript)
- EID1 (EP300 interacting inhibitor of differentiation 1)
- EIF3M (eukaryotic translation initiation factor 3 subunit M)
- EIF4G1 (eukaryotic translation initiation factor 4 gamma 1)
- ELOC (elongin C)
- EML3 (EMAP like 3)
- FOXG1 (forkhead box G1)
- FRAT1 (FRAT regulator of Wnt signaling pathway 1)
- FRAT2 (FRAT regulator of Wnt signaling pathway 2)
- GFI1B (growth factor independent 1B transcriptional repressor)
- GLP1R (glucagon like peptide 1 receptor)
- GNL3L (G protein nucleolar 3 like)
- GNPDA1 (glucosamine-6-phosphate deaminase 1)
- GPATCH3 (G-patch domain containing 3)
- GPLD1 (glycosylphosphatidylinositol specific phospholipase D1)
- GPRASP3 (G protein-coupled receptor associated sorting protein family member 3)
- HROB (homologous recombination factor with OB-fold)
- HUS1 (HUS1 checkpoint clamp component)
- IL1R1 (interleukin 1 receptor type 1)
- IL22RA1 (interleukin 22 receptor subunit alpha 1)
- ITGB5 (integrin subunit beta 5)
- KHDRBS3 (KH RNA binding domain containing, signal transduction associated 3)
- KIAA0485
- KRT14 (keratin 14)
- LAPTM5 (lysosomal protein transmembrane 5)
- LMX1B (LIM homeobox transcription factor 1 beta)
- LYRM1 (LYR motif containing 1)
- LYST (lysosomal trafficking regulator)
- MED14 (mediator complex subunit 14)
- MIIP (migration and invasion inhibitory protein)
- MYL9 (myosin light chain 9)
- NAV2 (neuron navigator 2)
- NEU2 (neuraminidase 2)
- NIT1 (nitrilase 1)
- NOTCH1 (notch receptor 1)
- NPR2 (natriuretic peptide receptor 2)
- NR2E3 (nuclear receptor subfamily 2 group E member 3)
- NRXN2 (neurexin 2)
- OR7E47P (olfactory receptor family 7 subfamily E member 47 pseudogene)
- PIGF (phosphatidylinositol glycan anchor biosynthesis class F)
- PIK3R3 (phosphoinositide-3-kinase regulatory subunit 3)
- PPIG (peptidylprolyl isomerase G)
- PRY (PTPN13 like Y-linked)
- PTGDR (prostaglandin D2 receptor)
- PTPN21 (protein tyrosine phosphatase non-receptor type 21)
- PXN (paxillin)
- QTGAL (queuosine-tRNA galactosyltransferase)
- RECK (reversion inducing cysteine rich protein with kazal motifs)
- RENBP (renin binding protein)
- RPN1 (ribophorin I)
- SPDL1 (spindle apparatus coiled-coil protein 1)
- STAMBP (STAM binding protein)
- STAT5B (signal transducer and activator of transcription 5B)
- THAP11 (THAP domain containing 11)
- TIMM17B (translocase of inner mitochondrial membrane 17B)
- TMEM8B (transmembrane protein 8B)
- TWF2 (twinfilin actin binding protein 2)
- ULK2 (unc-51 like autophagy activating kinase 2)
- XK (X-linked Kx blood group antigen, Kell and VPS13A binding protein)
- YRDC (yrdC N6-threonylcarbamoyltransferase domain containing)
- ZNF783 (zinc finger protein 783)
- ZNF79 (zinc finger protein 79)
- ZNF862 (zinc finger protein 862)
- ZNHIT2 (zinc finger HIT-type containing 2)
- ZNHIT6 (zinc finger HIT-type containing 6)
